Gene set: esr2 15280152 c57bl6 mice soleus skeletal muscle lof mouse gpl81 gds791
Species: Mus musculus
Database: Enrichr library TF-LOF Expression from GEO
Study: GDS791
Set type: genes differentially expressed after knockdown, knockout, mutation or overexpression of the named gene
Resource: http://www.ncbi.nlm.nih.gov/geo/

Up-regulated or higher (60):
Rab4a, Arap3, Coa3, Fxyd1, Slc38a10, Pdlim1, Tnnt3, Vamp7, Or2i1, Tk1, Cops6, Psmb6, Clcn3, Rhoa, Cnpy2, F2rl3, C78859, Zkscan3, St6gal1, Cacnb2, Mapk8, Mta2, Hsd3b6, Ninj1, Dhh,
Mrpl49, Vav2, Cyc1, Ndufb6, Adora2a, St3gal5, Prmt1, Tchh, Bin1, Epyc, Use1, Hoxd1, Dnal4, Sidt2, Inpp5a, Rorc, Krt10, Ddx25, 1110004F10Rik, Mdh2, Fnbp1, Hk2, Trim13, Pkm, Mrpl51,
Nfia, Rps23, CYHR1, Zp1, Gbp8, Rab11fip5, Sart3, Trafd1, Fxyd7, Ndufa7

Down-regulated or lower (71):
161411_I_AT, Abcb7, Actn1, Adam5, Amotl2, Atad3a, Atp6v0e, B3galt2, C80171, C81567, Cadps, Ccdc186, Cd93, Ciapin1, Cmtm6, Cox6c, Ctsk, Cul2, Ddx19b, Eif3e, Epb41l4aos, Esrrb, Eya1, Faap20, Fam32a,
Fez2, Gng11, Gp5, Gpank1, Grin2a, Hsd17b10, Isyna1, Kif22, Klhl9, Krtap5-4, Lcn3, Litaf, Mios, Ms4a4c, Msh6, Nfya, Nmbr, Pacrgl, Pde6g, Pdxdc1, Piga, Pja1, Pla2r1, Pou2f1, Pros1,
Rcn2, Rnf181, Ros1, S100g, Sdsl, Selp, Selplg, Slc35a1, Slc35e1, Spg21, Tex261, Timm8a1, Vmn1r45, Vmn2r129, Vrk1, Wt1, Wtap, Xiap, Zcchc10, Zfp260, Zkscan1
